LJP006 BT20 3H-QL-XII-47-10
Homo sapiens, Enrichr library LINCS L1000 Chem Pert

Set type: genes differentially expressed after treatment with a drug or compound
Resource: https://clue.io/

Up-regulated or higher (20):
- CEBPD (CCAAT enhancer binding protein delta)
- DEPTOR (DEP domain containing MTOR interacting protein)
- DHRS2 (dehydrogenase/reductase 2)
- EGR1 (early growth response 1)
- GSTM3 (glutathione S-transferase mu 3)
- H2BC21 (H2B clustered histone 21)
- HMOX1 (heme oxygenase 1)
- HSPA6 (heat shock protein family A (Hsp70) member 6)
- KLF6 (KLF transcription factor 6)
- MT1F (metallothionein 1F)
- NR3C1 (nuclear receptor subfamily 3 group C member 1)
- PLIN2 (perilipin 2)
- PMAIP1 (phorbol-12-myristate-13-acetate-induced protein 1)
- PROM1 (prominin 1)
- SFRP1 (secreted frizzled related protein 1)
- TLR4 (toll like receptor 4)
- TSC22D3 (TSC22 domain family member 3)
- TSPAN8 (tetraspanin 8)
- TXNIP (thioredoxin interacting protein)
- ZNF217 (zinc finger protein 217)

Down-regulated or lower (19):
ADIRF, AQP3, CCNE2, CIRBP, CRABP2, CYP4B1, EMP1, EMP2, FABP5, FGFR3, GRIA2, KRT13, KRT4, MALL, MIR22HG, RBP1, SORBS2, TACSTD2, ZNF185
